MSX-122
Homo sapiens, Enrichr library LINCS L1000 Chem Pert Consensus Sigs

Set type: genes differentially expressed after treatment with a drug or compound
Resource: https://maayanlab.cloud/sigcom-lincs/#/Download

Up-regulated or higher (245):
FGFR1 SAMD4A ZCCHC24 C9 AXL TNFRSF21 CDCA4 BMP2 UBE2D1 ST3GAL5 FEZ1 SNX7 TEX10 EMC9 DCHS1 SLC35A3 CREB1 MDK IRS1 HMGCS1 GPC3 TWIST1 CTSG TMF1 ALDH2
JAG1 CA2 NPY GNA15 COL11A1 STXBP2 GNAS DEFA4 UBE2C EIF3H CDH2 CRABP1 ZMYM2 SGK1 WBP1L FADS2 COL4A6 MT1HL1 SPRY2 IMPDH2 MFAP5 PLEKHM1 LAMP5 PYCARD HOXA10
TF CCNB1 PTN PLK1 MPZL2 ABCB6 AURKB AEBP1 GSTT1 BEX4 ZNF423 METRN RSL1D1 HSDL2 LIPG TUBB4B ECM1 THBS2 IGF1 MSANTD2 PSAP NSA2 UPP1 LEF1 LEFTY1
RCAN2 SOX11 VLDLR ELANE CX3CR1 QKI SLC26A2 NANS ID1 ST3GAL6 CD40 MYO1B MYH10 RHOB PCDH9 GPX7 PPA1 GATA3 KRT14 RPS4Y1 ADGRL2 GJA1 MYBPC2 TSPAN13 RRAGD
PTHLH CKMT2 TMSB15A TBX3 PRPF4 NDN EXT1 SLC39A8 MT1X ATP1A2 NSG1 PLVAP HP SCGB2A1 BCHE G0S2 FRZB MNAT1 RARRES2 SORBS1 GNAL SFPQ USP48 HPGD DNTT
RAB4A TCF4 MT1G ERP44 SF3A2 HELLS ZBTB1 NID2 LUZP1 SPOCK1 SNCA MT2A NT5DC2 RNASE2 RGS5 BIRC5 PTGIS MAGED1 WASF3 CHST2 GOLM1 MCAM PIK3R1 GPC4 LRRC2
AZU1 IFRD2 LGALS3BP HBD MFAP2 CA12 FN1 KANK1 GRB14 SHB GADD45A MT1F GATA2 RPA2 MT1M FASTKD5 CXCL14 EXOSC4 SLC2A10 MLLT11 ZHX2 FBLN2 PDLIM5 IP6K2 SATB1
ADA HBB MYBL2 PCOLCE UBE2G2 PFN2 PLN PLK2 MRPS27 DES CALML5 DHRS2 ARMCX2 PRDX2 ADO GPR161 ESR1 FBN2 UBE2D3 CKM GAS1 MSX1 HSPB7 MAMLD1 CSRP3
CXCL5 PIH1D1 COQ8A ID3 PIEZO2 CCNA1 CRIP1 NAT1 PMEL EIF1AY SOX17 SCG2 HSD17B2 ARMCX1 HS3ST3A1 CYTL1 MT1E RRP12 ALDH7A1 MT1H FKBP14 IGFBP2 PRG2 VAT1 SORBS3
HEY1 BEX1 PDE8B CRYAB GRHPR ACOX2 PGF GPX3 SLC25A46 LRRC15 GNE LIMA1 TMEM255A TNC SMAD1 EIF5A SPRR1B PLA2G2A NPTX2 COX7A1

Down-regulated or lower (242):
CERS2, SST, LPXN, IFI30, LPL, GLS, PLCB1, ABCA3, CHST12, ARID5B, EED, COBL, PRSS21, PDAP1, TGM2, LY96, CLIC1, PGC, CEMIP, COL6A3, STIMATE, TFPI, MAP3K5, ALOX5, MYL12B,
STAT1, SPINK1, NFATC3, JAK2, STOM, CEBPD, PLAT, PDZK1IP1, REG1B, TNFAIP6, YAP1, FASN, NPTX1, DENND1B, CD46, ANPEP, ACTL6A, DPYD, PRF1, LPIN2, SPTAN1, CCL2, HLA-DOB, LRRFIP1, TNFRSF1A,
PROM1, LAMP3, BCL3, DNAJB6, RBM47, COG5, PPIE, SLC75A1, AQP3, MYO10, NUP85, EMP1, ABCD3, DEPP1, VCL, NELL2, P2RX5, BIRC3, SLC6A14, KRT19, FOLR1, IL17RB, ADGRG1, GATM, HOPX,
GPM6A, CHN2, PPL, CLGN, ARNT2, SMARCA2, IQGAP1, MBNL2, USP34, ZDHHC11, TACSTD2, GSE1, FAR2, PIK3CA, PMP22, BASP1, AHNAK, OLR1, MCTP2, EPCAM, CTBP1, HERPUD1, PICALM, ELF3, SEC62,
SELENBP1, PON3, MTF2, CCDC85B, GPRC5A, ATP6V1B2, CHIC2, LASP1, CDKN1A, ACP1, NIPBL, EVL, COL1A2, SEMA3C, KIF5C, IGFBP5, RNASE1, CD2AP, SELENOF, DUSP2, CCDC92, JPT1, SLC5A6, CD44, COTL1,
JADE2, MBOAT7, LLGL2, BRD2, PEG10, ITPR3, REG1A, HOMER2, APOBEC3G, KCNAB2, ASNS, PXN, GALNT3, ALDOB, PRKAR2B, PIM2, ADCY7, RGS1, RANBP9, PON2, SOX9, CLDN4, BCAM, ACE2, LMO4,
SLC20A1, JCHAIN, RARRES1, NR2F2, ANXA3, NPTXR, ADD3, PERP, HPCAL1, ATRAID, GABRP, SLC2A3, PTGES, SFTPA2, HLA-DQA1, HSPA6, ITGB1, ESRP2, SRGN, ST18, MICA, ETS1, HOXC6, TAF1D, PLAAT4,
COL3A1, TUT4, ABCB1, JAK1, SNX13, SLCO4C1, PDGFRL, TMEM126B, HOOK1, CFLAR, CD99, NELL1, GRB7, CSGALNACT1, CCL5, ZBTB16, CTSC, ATF3, CYCS, TGFBR3, SHC1, ZNF83, ATAD2B, IFI16, CARMIL1,
XPO7, PGAP3, FMO1, CEACAM6, ARPC1B, PRKAR1A, CYP1B1, SMURF2, NBPF10, AMDHD2, LGALS3, SLC22A4, SRPK1, INSL3, RFC2, DEFA5, ARAP2, NPR3, CLTB, YBX3, S100A11, ZFP36L1, C1S, ITGAE, KLK6,
SSBP2, PRKCB, CHN1, IL1R1, PRR15L, TMEM176A, PIP5K1A, DPEP1, LAMC1, UBXN4, MPC2, FGFR2, TMEM134, SH3GL3, TMEM176B, SSX2IP, TM4SF1
